Organism: Homo sapiens
Source: Enrichr library Proteomics Drug Atlas 2023
Set type: proteins whose abundance changes after treatment with a compound
Resource: https://www.nature.com/articles/s41587-022-01539-0

Up-regulated or higher (145):
ABHD18 ADGRF1 ALMS1 AMPD1 ARL13B ARL2BP ASTE1 ATE1 ATG2B AZGP1 B4GALT3 B4GAT1 BBS10 BORCS7 BRCA2 BTBD9 CAPN5 CARD19 CASP8AP2 CCDC28A CCDC71 CCDC85B CDC25B CELSR1 CFAP410
CIC CLCN2 COL17A1 CRY2 CST6 DAGLB DCPH1 DNPEP DOHH ECM1 EIF5A2 ELFN1 ENTPD4 EPS8L1 ERICH5 F3 FBXO44 FEM1C FIG4 FLNA FN3K GALNT4 GAS2L3 GBA2 GCSH
GDE1 GLI4 GLRX GLTP GM2A GREB1L GTF2IRD1 HEXIM2 HRH1 HSPBAP1 IFT57 IQCE IQCJ-SCHIP1 IQGAP2 JUN KMT5B KPNA5 LARGE2 LATS1 LIMCH1 LIPH LYSMD1 MAST3 MEST MGA
MKRN1 MNT MON1A MTMR9 MYT1 MZT2B N4BP3 NEU3 NFU1 OAF OSBP2 PEAK1 PHF21A PIGQ PIP PIP4P2 PKHD1L1 PLEKHB1 PPP1R35 PRMT9 PSEN2 RAB17 RBMXL3 RIN3 RPGR
RPP25 RTL8C RXRG S100A2 SBSN SEC14L1 SELENBP1 SERPINB8 SH3RF2 SIRT2 SLC1A1 SLC25A30 SLC45A1 SNX21 SORT1 SP2 SRGAP3 STARD10 STYX SUCO SYNE1 SYNGR2 TAF10 TAF1L TAF9B
TCIRG1 TDG TIPE1 TOR3A TRIM13 TRIM44 TSPAN4 TTLL4 TULP3 ZBTB45 ZC3H12C ZMAT5 ZNF142 ZNF200 ZNF227 ZNF236 ZNF337 ZNF410 ZNF668 ZNF724

Down-regulated or lower (144):
ACP1 ACTBL2 ADSS1 AEN ANKRD46 AP1S2 APBA3 APOE AREL1 ARHGEF35 ARHGEF39 ASB3 ATG2A ATG4D ATP2C2 ATP6V0A1 ATP9B BAG4 BANF1 BEND7 BSPRY BTBD3 CASP9 CASZ1 CBY1
CHSY3 CINP CLASP1 CLCN5 CNKSR1 CNTNAP3 COA6 CYP4F22 DEAF1 DGKQ DHRS3 DLEC1 ETV6 FAT3 FBXL15 FBXO42 FGB FKBP7 FN1 FURIN GDF15 GLCCI1 GNPTG GPATCH11 GTF3A
HNRNPU HUS1 IFT140 IGFBP5 IP6K2 JMJD4 KANK3 KAT14 KDM4C KDM4D LTBP3 LTBP4 MARF1 MED25 MFAP3L MLXIPL MNX1 MSH5 MSL2 MSLN MTF1 MUS81 MYCBP MYH6 MYZAP
NEIL1 NOLC1 NOS1AP NTAN1 OASL OTULINL PECR PLEC PLSCR3 PMS1 POLR2K PPHLN1 PPP1R3D PPP2R5C PRR36 PRUNE2 PSMG2 PSRC1 R3HCC1L RASSF7 RBPJL REX1BD RIC1 RPGRIP1L SAMD12
SEC61A1 SEMA3C SEPTIN5 SERAC1 SERINC1 SFR1 SGSH SH2B1 SH3D19 SIGIRR SKIL SLC25A39 SLC38A12 SPATA33 SRR SRRD STX1A TBC1D31 TCP11L1 TMA16 TMCC1 TMEM11 TMEM160 TMEM222 TMEM39B
TP53 TRABD TRAF3 TRIM2 TYSND1 VWDE WDR20 WNT10B ZDHHC18 ZFYVE19 ZNF184 ZNF239 ZNF276 ZNF362 ZNF526 ZNF616 ZNF639 ZNF696 ZSCAN29

Gene list: Tafamidis
